LJP006 MDAMB231 24H-PD-0325901-1.11
Homo sapiens, Enrichr library LINCS L1000 Chem Pert

Set type: genes differentially expressed after treatment with a drug or compound
Resource: https://clue.io/

Up-regulated or higher (110):
MYL9, PBXIP1, SQSTM1, EFNA1, DEPTOR, PDLIM1, PNRC1, TRIM16, MATN2, KIF2C, SERPINB9, TPM1, TCEAL9, REG1A, COL5A1, MN1, ADA, ACKR3, FILIP1L, UCHL1, ZHX2, SLC7A7, SH3BP5, SGCE, LBH,
ID1, LDOC1, ITGAV, IGFBP3, CDKN1C, FOSL2, FGG, ICAM1, KLHL24, MAGED2, YPEL5, FTH1, TCEAL2, DLK1, ARMCX3, BTG1, NEU1, LAPTM4B, LOX, BEX3, DNAJB2, ALDH1A1, OSR2, DHCR24, TOX,
GADD45A, SPON2, ID3, SLPI, CTSA, FADS3, LPIN1, IDH1, RGS5, NFKBIA, KDELR3, PLPP1, TPP1, ZFP36, MSMO1, PRAME, CLU, ABHD4, GSTM3, MBNL2, HMGCS1, EPAS1, FAM114A1, PXDC1, DES,
TGFBR3, LMCD1, KDM3A, RHOQ, ASS1, IL1R1, PRUNE2, STXBP2, TNNC1, ALCAM, HSPB8, CYB5A, PDGFD, STC2, TFPI2, CDKN1B, SDCBP, CCN3, ADAMTS1, FBN2, PON2, SC5D, RBKS, MAN1A1, KRT19,
PEG10, FYN, NUPR1, BAMBI, APOLD1, MUC1, TPM2, RHOB, SLC34A2, CBLB

Down-regulated or lower (83):
- ACOT7 (acyl-CoA thioesterase 7)
- ANP32E (acidic nuclear phosphoprotein 32 family member E)
- ANXA6 (annexin A6)
- ASF1B (anti-silencing function 1B histone chaperone)
- BCL2 (BCL2 apoptosis regulator)
- BLM (BLM RecQ like helicase)
- BRCA1 (BRCA1 DNA repair associated)
- CALM1 (calmodulin 1)
- CALML3 (calmodulin like 3)
- CD44 (CD44 molecule (IN blood group))
- CDC25A (cell division cycle 25A)
- CDC6 (cell division cycle 6)
- CDCP1 (CUB domain containing protein 1)
- CDK1 (cyclin dependent kinase 1)
- CENPU (centromere protein U)
- CHI3L1 (chitinase 3 like 1)
- DBF4 (DBF4-CDC7 kinase regulatory subunit)
- DHFR (dihydrofolate reductase)
- DTL (denticleless E3 ubiquitin protein ligase adapter)
- DUSP4 (dual specificity phosphatase 4)
- DUSP6 (dual specificity phosphatase 6)
- DUT (deoxyuridine triphosphatase)
- EIF5A (eukaryotic translation initiation factor 5A)
- ENC1 (ectodermal-neural cortex 1)
- ETV1 (ETS variant transcription factor 1)
- ETV5 (ETS variant transcription factor 5)
- EZH2 (enhancer of zeste 2 polycomb repressive complex 2 subunit)
- FANCI (FA complementation group I)
- FAS (Fas cell surface death receptor)
- FEN1 (flap structure-specific endonuclease 1)
- FOSL1 (FOS like 1, AP-1 transcription factor subunit)
- GINS1 (GINS complex subunit 1)
- GINS2 (GINS complex subunit 2)
- H4C3 (H4 clustered histone 3)
- HELLS (helicase, lymphoid specific)
- HES1 (hes family bHLH transcription factor 1)
- ICMT (isoprenylcysteine carboxyl methyltransferase)
- IFRD2 (interferon related developmental regulator 2)
- LMO4 (LIM domain only 4)
- MAP4K4 (mitogen-activated protein kinase kinase kinase kinase 4)
- MCM10 (minichromosome maintenance 10 replication initiation factor)
- MCM3 (minichromosome maintenance complex component 3)
- MCM5 (minichromosome maintenance complex component 5)
- MCM6 (minichromosome maintenance complex component 6)
- MCM7 (minichromosome maintenance complex component 7)
- MELK (maternal embryonic leucine zipper kinase)
- MMP1 (matrix metallopeptidase 1)
- MMP9 (matrix metallopeptidase 9)
- MREG (melanoregulin)
- MTHFD1 (methylenetetrahydrofolate dehydrogenase, cyclohydrolase and formyltetrahydrofolate synthetase 1)
- MUC5B (mucin 5B, oligomeric mucus/gel-forming)
- NELL2 (neural EGFL like 2)
- NT5E (5'-nucleotidase ecto)
- PCNA (proliferating cell nuclear antigen)
- PHLDA1 (pleckstrin homology like domain family A member 1)
- PHLDA2 (pleckstrin homology like domain family A member 2)
- PLAT (plasminogen activator, tissue type)
- PLP2 (proteolipid protein 2)
- PNP (purine nucleoside phosphorylase)
- PRIM1 (DNA primase subunit 1)
- PRKCH (protein kinase C eta)
- RFC2 (replication factor C subunit 2)
- RFC3 (replication factor C subunit 3)
- RRM1 (ribonucleotide reductase catalytic subunit M1)
- RRM2 (ribonucleotide reductase regulatory subunit M2)
- S100B (S100 calcium binding protein B)
- SFRP1 (secreted frizzled related protein 1)
- SLC20A1 (solute carrier family 20 member 1)
- SOX9 (SRY-box transcription factor 9)
- SPRY2 (sprouty RTK signaling antagonist 2)
- STX1A (syntaxin 1A)
- SUV39H1 (SUV39H1 histone lysine methyltransferase)
- TCN1 (transcobalamin 1)
- TGFA (transforming growth factor alpha)
- TIPIN (TIMELESS interacting protein)
- TMEM158 (transmembrane protein 158)
- TMPO (thymopoietin)
- TOP2A (DNA topoisomerase II alpha)
- TRIB2 (tribbles pseudokinase 2)
- UBR7 (ubiquitin protein ligase E3 component n-recognin 7)
- UNG (uracil DNA glycosylase)
- VRK1 (VRK serine/threonine kinase 1)
- ZWINT (ZW10 interacting kinetochore protein)
